# Entecavir (monohydrate)_C-33 A

Organism: Homo sapiens
Source: Harmonizome dataset Tahoe Therapeutics Tahoe 100M Perturbation Atlas
Set type: drug perturbation
Association: gene-drug perturbation associations by differential expression of gene following drug perturbation
Measurement: gene expression by RNA-seq

Entecavir (monohydrate) perturbation in C-33 A cell line (Tahoe Therapeutics)

Increased expression (100):
ERO1A, ADGRG6, SEMA3D, NPAS3, USP9X, JMJD1C, SMYD3, LRBA, RERE, NUP58, UBR5, NR4A3, SLC2A3, APBB2, LDHA, RBPJ, ZFAND3, PIAS2, GBE1, MATR3, DST, FMNL2, ARID2, EGLN1, CDH18,
SETD5, NF1, TOX, DNAJC1, SOX5, STAT1, AUTS2, FOXO3, HNRNPU, UBE2D3, WSB1, ITGB1, SHROOM3, MED13L, ZNF292, UBA6, NR5A2, P4HA1, CADM2, NALF1, KMT2C, NAMPT, NGLY1, COL5A2, SYAP1,
TET2, KDM1A, TBK1, VPS13A, CDC73, AKT3, BMPR2, IGF2BP3, KPNB1, ZFP36L1, BIRC6, RLF, TENM3, RAD51B, PDK3, ZNF608, IGF2BP2, WAC, ADAR, PARD3, STAT3, ARB2A, MAP4, TAOK1, ELF2,
MIMS1, KDM6A, ZSWIM6, ADNP, ARIH1, BTAF1, UBE2E2, XPO1, YWHAZ, PTK2, TM9SF3, PUM2, SLF1, WWC2, KIAA1958, GRID2, HSPD1, PRKDC, TMEM41B, PAFAH1B1, OGA, SYNE2, QKI, VMP1, CLIC4

Decreased expression (100):
- RPS6 (ribosomal protein S6)
- TMSB10 (thymosin beta 10)
- GAPDH (glyceraldehyde-3-phosphate dehydrogenase)
- CTNNA3 (catenin alpha 3)
- RPL23 (ribosomal protein L23)
- RPL11 (ribosomal protein L11)
- RPS21 (ribosomal protein S21)
- RPS19 (ribosomal protein S19)
- RPL19 (ribosomal protein L19)
- RPL17-C18orf32 (RPL17-C18orf32 readthrough)
- RPL28 (ribosomal protein L28)
- HSP90B1 (heat shock protein 90 beta family member 1)
- RPL31 (ribosomal protein L31)
- RPLP1 (ribosomal protein lateral stalk subunit P1)
- RPS8 (ribosomal protein S8)
- RPL34 (ribosomal protein L34)
- RPL32 (ribosomal protein L32)
- RPS15 (ribosomal protein S15)
- RPL12 (ribosomal protein L12)
- HSP90AA1 (heat shock protein 90 alpha family class A member 1)
- EEF1D (eukaryotic translation elongation factor 1 delta)
- RPL35A (ribosomal protein L35a)
- MT2A (metallothionein 2A)
- BACH2 (BACH transcriptional regulator 2)
- ACTG1 (actin gamma 1)
- RPL5 (ribosomal protein L5)
- RPL36 (ribosomal protein L36)
- RPL38 (ribosomal protein L38)
- RPS12 (ribosomal protein S12)
- HDAC4 (histone deacetylase 4)
- RPLP2 (ribosomal protein lateral stalk subunit P2)
- PTMA (prothymosin alpha)
- RPS29 (ribosomal protein S29)
- CANX (calnexin)
- IGF2 (insulin like growth factor 2)
- RPL18 (ribosomal protein L18)
- COL11A1 (collagen type XI alpha 1 chain)
- RPS23 (ribosomal protein S23)
- RNASE12 (ribonuclease A family member 12 (inactive))
- INTS6 (integrator complex subunit 6)
- RPL37A (ribosomal protein L37a)
- TRAF3 (TNF receptor associated factor 3)
- RPL13A (ribosomal protein L13a)
- WLS (Wnt ligand secretion mediator)
- TOM1L2 (target of myb1 like 2 membrane trafficking protein)
- RCC1 (regulator of chromosome condensation 1)
- RPL35 (ribosomal protein L35)
- RPS27 (ribosomal protein S27)
- RPS3 (ribosomal protein S3)
- HNRNPA2B1 (heterogeneous nuclear ribonucleoprotein A2/B1)
- MSH4 (mutS homolog 4)
- WDR27 (WD repeat domain 27)
- LAMA5 (laminin subunit alpha 5)
- CENPE (centromere protein E)
- COX4I1 (cytochrome c oxidase subunit 4I1)
- RPS27A (ribosomal protein S27a)
- EIF5B (eukaryotic translation initiation factor 5B)
- TMEM259 (transmembrane protein 259)
- PPP1R10 (protein phosphatase 1 regulatory subunit 10)
- KDM4B (lysine demethylase 4B)
- TMEM117 (transmembrane protein 117)
- PFN1 (profilin 1)
- COXFA4 (cytochrome c oxidase associated subunit FA4)
- NUP107 (nucleoporin 107)
- CCAR1 (cell division cycle and apoptosis regulator 1)
- PTMS (parathymosin)
- CENPF (centromere protein F)
- ISG15 (ISG15 ubiquitin like modifier)
- PSMA7 (proteasome 20S subunit alpha 7)
- RPS10 (ribosomal protein S10)
- USO1 (USO1 vesicle transport factor)
- HMGA1 (high mobility group AT-hook 1)
- VIM (vimentin)
- RPL9 (ribosomal protein L9)
- DCAF7 (DDB1 and CUL4 associated factor 7)
- RPTOR (regulatory associated protein of MTOR complex 1)
- S100A9 (S100 calcium binding protein A9)
- DDX46 (DEAD-box helicase 46)
- PA2G4 (proliferation-associated 2G4)
- RPS14 (ribosomal protein S14)
- RPS5 (ribosomal protein S5)
- SON (SON DNA and RNA binding protein)
- ATP5MK (ATP synthase membrane subunit k)
- RPL7 (ribosomal protein L7)
- IFI6 (interferon alpha inducible protein 6)
- TPT1 (tumor protein, translationally-controlled 1)
- PSMA4 (proteasome 20S subunit alpha 4)
- ATP5F1E (ATP synthase F1 subunit epsilon)
- RPL37 (ribosomal protein L37)
- LYST (lysosomal trafficking regulator)
- PTPRS (protein tyrosine phosphatase receptor type S)
- NDUFA3 (NADH:ubiquinone oxidoreductase subunit A3)
- TEAD1 (TEA domain transcription factor 1)
- HINT1 (histidine triad nucleotide binding protein 1)
- ARMH4 (armadillo like helical domain containing 4)
- PHF14 (PHD finger protein 14)
- ZNF395 (zinc finger protein 395)
- GUK1 (guanylate kinase 1)
- ATF4 (activating transcription factor 4)
- PMM2 (phosphomannomutase 2)
